# CPC006 THP1 6H-tw 37-10.0

Organism: Homo sapiens
Source: Enrichr library LINCS L1000 Chem Pert
Set type: genes differentially expressed after treatment with a drug or compound
Resource: https://clue.io/

Up-regulated or higher (79):
HGD, IFNW1, DNAJC6, AP1S1, HEMK1, CPD, HEATR1, ATP11B, ITPR1, CBLL1, IL22RA1, ARSD, APMAP, PTGDR, OR2B2, BIRC2, APOE, DTX2, ACSF2, ASRGL1, CDC14A, SLC2A6, GRN, GTF2H3, EDDM3B,
FBXO9, IDUA, KLHL26, CDH3, ACSL1, HNRNPH3, AASS, TLCD3A, COMMD8, CACNA1A, HTR2C, ATF1, WASHC3, HNF4G, IL6ST, JMJD7, APC2, ISYNA1, HOMER2, DECR2, OGFRL1, IGKC, RAB11FIP2, UBOX5, GINS3,
HDGFL3, ERAL1, DKK3, USP22, ALG12, KIR2DS5, ADCY2, ZWINT, PRPF18, DGCR11, ADH5, CD44, KLK13, MARS1, KCNN4, ZNF83, ABCA4, PLCE1, IL27RA, PIP4K2A, TM9SF1, NTRK2, H2BC8, ERLIN1, IFT122,
CEP76, PNMA2, CCR9, CDHR1

Down-regulated or lower (41):
- AQP1 (aquaporin 1 (Colton blood group))
- CDC5L (cell division cycle 5 like)
- GOSR1 (golgi SNAP receptor complex member 1)
- CDKN1C (cyclin dependent kinase inhibitor 1C)
- ARMH3 (armadillo like helical domain containing 3)
- HESX1 (HESX homeobox 1)
- ETF1 (eukaryotic translation termination factor 1)
- FMO2 (flavin containing dimethylaniline monoxygenase 2)
- TP53BP2 (tumor protein p53 binding protein 2)
- RPN1 (ribophorin I)
- TIMM9 (translocase of inner mitochondrial membrane 9)
- ERBB3 (erb-b2 receptor tyrosine kinase 3)
- ABCC8 (ATP binding cassette subfamily C member 8)
- EHD1 (EH domain containing 1)
- LSR (lipolysis stimulated lipoprotein receptor)
- IFT81 (intraflagellar transport 81)
- ACTL8 (actin like 8)
- AGL (amylo-alpha-1,6-glucosidase and 4-alpha-glucanotransferase)
- DKC1 (dyskerin pseudouridine synthase 1)
- ABCC6 (ATP binding cassette subfamily C member 6)
- TNFRSF4 (TNF receptor superfamily member 4)
- CALCRL (calcitonin receptor like receptor)
- ADK (adenosine kinase)
- LPGAT1 (lysophosphatidylglycerol acyltransferase 1)
- CAV1 (caveolin 1)
- CHIC2 (cysteine rich hydrophobic domain 2)
- CEP135 (centrosomal protein 135)
- EGFR (epidermal growth factor receptor)
- CAPNS1 (calpain small subunit 1)
- B4GALT3 (beta-1,4-galactosyltransferase 3)
- CTTN (cortactin)
- OXCT1 (3-oxoacid CoA-transferase 1)
- DAXX (death domain associated protein)
- CYB5B (cytochrome b5 type B)
- BLOC1S1 (biogenesis of lysosomal organelles complex 1 subunit 1)
- CD4 (CD4 molecule)
- ASB1 (ankyrin repeat and SOCS box containing 1)
- CAPRIN1 (cell cycle associated protein 1)
- DDX19A (DEAD-box helicase 19A)
- AOX1 (aldehyde oxidase 1)
- KDSR (3-ketodihydrosphingosine reductase)
